# BRAF DRUG INHIBITION HUMAN GSE42872 SAMPLE 883

Organism: Homo sapiens
Source: KEA3, kinase perturbations GEO library
Content: genes that change after a single kinase is perturbed (GEO study)

Genes (269):
CDCA4 GMNN ATAD5 FIGNL1 MYBL2 DIAPH3 STIL MKI67 H3C10 MCM5 MASTL CHRNA5 BRCA2 ANO4 EPHA2 TCF19 CTPS1 SLC25A19 AURKB DDIAS FST RFC3 TINAGL1 TIMP3 H2BC14
FANCB SNORD25 LPL FBXO5 KCNQ5 PITPNC1 NEIL3 NIPAL1 TFPI2 HASPIN HMGA2 ZNF826P ROR1 MIR222 NOP16 UBASH3B AUNIP NUF2 URB2 VSNL1 SHB SHCBP1 IL1RAP KIF20B TNFRSF21
FGFRL1 WIPF1 MELK CLDN1 H3C12 EFNA5 LPXN H3C8 BUB1 H2BC8 SASS6 ZNF695 H2BC3 SLC20A1 H1-5 MALT1 NCAPG2 NEDD4L LYAR SH2D1B MYBL1 NFATC2 RRM2 PHLDA1 IL24
DKC1 SPRY2 MMP1 TGM2 CDC25A FLG SPC25 KCNN4 EVI2B UBE2T SPC24 SNORA56 MMS22L RAD51AP1 HJURP CDC6 RFC4 BRCA1 BLM SGO1 FAM111B CHAF1A PCLAF TRIP13 MOSMO
MIR19B1 ERCC6L ADGRF1 SLC14A1 DTL ARHGAP11A CYB5R2 HELLS SLC1A1 CDC45 KIFC1 KIF18B RAD51 TTK FOSL1 H2AC15 TFAP2C LDLR CORO2B TICRR H2AC8 AJAP1 LRP8 GINS2 BRI3BP
H4C4 H2AC14 HK2 PHC2 DSCC1 SH3TC2 MCM7 CLSPN BRIP1 MCM4 MGLL DUSP6 H3C7 TBL1X CENPI BAIAP2L1 H2BC7 UCK2 WDR76 E2F8 POLE2 TMPO WDHD1 SLFN11 ATAD2
RAD18 ETV5 CEP152 MCM6 EXO1 MYC CCNA2 ORC6 IL33R CALB2 PNP EME1 RUMY1 MCM8 ANO1 ETV4 CCDC86 H2AC16 ZWINT CCNE2 HIVEP3 MTFR2 KIF15 CDK1 CCDC15
NT5E MRGPRX4 SH2B3 SPRY4 AMIGO2 MCM2 PCNA H3C1 TRIB2 NCAPH SERPIND1 AREG CD200 GINS4 PMAIP1 ITGB3 CCN1 MCM10 ZNF367 RPSAP52 SNORD14E MAD2L1 CEMIP LMNB1 CDCA5
ERRFI1 SYTL5 CIP2A PRIM1 ORC1 PXYLP1 KIAA0040 E2F7 TIPIN NPAS2 ASF1B H2AC4 TLR4 ETV1 SFRP1 GNE H2AC13 TM4SF18 GINS1 DUSP4 C19orf48P RUMY4 SPRED2 H2AC7 XRCC2
NCAPD3 ANKRD1 ABHD17C SERTAD4 CENPK CTDSPL E2F1 SLC43A3 GALNT14 PBK POLQ INPP5F ELK3 SERPINB7 MIR221 FANCI POLA2 TGFA ESCO2 LRATD2 FANCA H3C2 MCM3 H1-1 PKMYT1
RELL1 CCND1 DNA2 MRTO4 RAD54L PLK4 DSN1 GPRC5A SLC37A3 SLC29A1 CDCA7 SKA1 KIF23 EGFR TMX4 POLD3 CKAP2L RAPH1 IER3
